# BRD-K12313989

Organism: Homo sapiens
Source: Harmonizome dataset LINCS L1000 CMAP Chemical Perturbation Consensus Signatures
Set type: small molecule perturbation
Association: gene-small molecule associations by differential expression of gene following small molecule perturbation
Measurement: gene expression by L1000 assay

Increased expression (50):
SYNGR3, NFKBIB, RHBG, MASP1, KDELR2, SPOCK2, TGFBR2, BMX, S1PR1, APOLD1, CCDC71, HOXC4, SLA, KIF20B, APC2, TFCP2, CRYGC, MYT1, CMKLR1, C1QA, KCNK10, LIMA1, HMGCS2, H2BC11, SLCO2B1,
BCAS1, PPIP5K1, EVI5, TRPV6, DNAJC24, TTPA, ITIH2, ADH6, TLR4, KCTD12, LMAN1, GIMAP5, PLPPR1, DNTTIP2, ZFHX4, SLC34A1, RPS5, MRFAP1L1, PAFAH1B3, RAB2A, WDR7, MORN1, DNMBP, KCNJ2, MARCKS

Decreased expression (77):
- SLC27A3 (solute carrier family 27 member 3)
- CAMK1G (calcium/calmodulin dependent protein kinase IG)
- HS2ST1 (heparan sulfate 2-O-sulfotransferase 1)
- ODF1 (outer dense fiber of sperm tails 1)
- CITED2 (Cbp/p300 interacting transactivator with ED-rich tail 2)
- IDS (iduronate 2-sulfatase)
- ZDHHC6 (zDHHC palmitoyltransferase 6)
- GPR143 (G protein-coupled receptor 143)
- ABI2 (abl interactor 2)
- GABRB2 (gamma-aminobutyric acid type A receptor subunit beta2)
- RCVRN (recoverin)
- RTL8A (retrotransposon Gag like 8A)
- KCNA2 (potassium voltage-gated channel subfamily A member 2)
- AQP2 (aquaporin 2)
- GULP1 (GULP PTB domain containing engulfment adaptor 1)
- CACNA1H (calcium voltage-gated channel subunit alpha1 H)
- CTNNA3 (catenin alpha 3)
- SUZ12 (SUZ12 polycomb repressive complex 2 subunit)
- ZIC3 (Zic family zinc finger 3)
- PSMD9 (proteasome 26S subunit, non-ATPase 9)
- PKD2 (polycystin 2, transient receptor potential cation channel)
- PAEP (progestagen associated endometrial protein)
- DRD3 (dopamine receptor D3)
- ADAM11 (ADAM metallopeptidase domain 11)
- CHRDL1 (chordin like 1)
- GPR52 (G protein-coupled receptor 52)
- BABAM1 (BRISC and BRCA1 A complex member 1)
- GABRA5 (gamma-aminobutyric acid type A receptor subunit alpha5)
- CCL25 (C-C motif chemokine ligand 25)
- RXFP3 (relaxin family peptide receptor 3)
- TEAD3 (TEA domain transcription factor 3)
- TCFL5 (transcription factor like 5)
- CLIC1 (CLIC family member 1)
- KLHL11 (kelch like family member 11)
- CNIH3 (cornichon family AMPA receptor auxiliary protein 3)
- CNMD (chondromodulin)
- CREB1 (cAMP responsive element binding protein 1)
- VPS35 (VPS35 retromer complex component)
- ENPEP (glutamyl aminopeptidase)
- FAIM (Fas apoptotic inhibitory molecule)
- ETV1 (ETS variant transcription factor 1)
- GJC1 (gap junction protein gamma 1)
- NPBWR2 (neuropeptides B and W receptor 2)
- KCNJ3 (potassium inwardly rectifying channel subfamily J member 3)
- GRIN2A (glutamate ionotropic receptor NMDA type subunit 2A)
- RGS17 (regulator of G protein signaling 17)
- GABRB3 (gamma-aminobutyric acid type A receptor subunit beta3)
- ADAMTSL4 (ADAMTS like 4)
- RORB (RAR related orphan receptor B)
- OR7A10 (olfactory receptor family 7 subfamily A member 10)
- FRS2 (fibroblast growth factor receptor substrate 2)
- ZBTB25 (zinc finger and BTB domain containing 25)
- GPR63 (G protein-coupled receptor 63)
- ITGA3 (integrin subunit alpha 3)
- DISC1 (DISC1 scaffold protein)
- FMO4 (flavin containing dimethylaniline monoxygenase 4)
- SPMAP2 (sperm microtubule associated protein 2)
- CASP6 (caspase 6)
- RAB14 (RAB14, member RAS oncogene family)
- BTNL2 (butyrophilin like 2)
- ACSBG2 (acyl-CoA synthetase bubblegum family member 2)
- CER1 (cerberus 1, DAN family BMP antagonist)
- ACKR2 (atypical chemokine receptor 2)
- VPREB3 (V-set pre-B cell surrogate light chain 3)
- CETN1 (centrin 1)
- CCKBR (cholecystokinin B receptor)
- EPHA1 (EPH receptor A1)
- BMP15 (bone morphogenetic protein 15)
- CA14 (carbonic anhydrase 14)
- GRPR (gastrin releasing peptide receptor)
- GPATCH2L (G-patch domain containing 2 like)
- CHAT (choline O-acetyltransferase)
- INPP5B (inositol polyphosphate-5-phosphatase B)
- MLANA (melan-A)
- SPACA9 (sperm acrosome associated 9)
- HTR1B (5-hydroxytryptamine receptor 1B)
- TSEN34 (tRNA splicing endonuclease subunit 34)
